Organism: Homo sapiens
Source: Enrichr library LINCS L1000 Chem Pert
Set type: genes differentially expressed after treatment with a drug or compound
Resource: https://clue.io/

Up-regulated or higher (80):
ST3GAL6, NRG1, CLN5, DNTTIP2, ITGB3, IRS4, C3, PRPF18, DDX31, REEP4, STX1A, CTNNA1, EPS8, BRD3OS, RARB, TBC1D1, APMAP, WNT7A, AKAP13, IGFBP3, RPA1, PMPCA, HLA-DRA, CHAC1, FBXO24,
EPHA3, ARPP19, HUS1, AAK1, AGL, AK2, APOOL, GYS1, DBI, CCL2, CD4, INPP5B, IMPDH1, ANAPC5, MARS1, EDA2R, GH1, CCDC30, ENPP1, NPEPL1, HAVCR1, CYP2E1, PMP22, LHCGR, CDC14B,
PTMA, IPO7, RECK, PKLR, ANXA11, NPBWR2, KRIT1, NR2F6, EPB41L1, FCGBP, LRBA, WSB2, KCNJ12, EIF4B, AIF1, KAZALD1, ITGB5, RPL18, SNHG20, EI24, SOX11, ATP6V0A2, CXCR4, CUL4B, LILRB3,
RREB1, AKR1C1, DTNA, TMEM230, PPP1R14B

Down-regulated or lower (46):
- ADGRB1 (adhesion G protein-coupled receptor B1)
- ADRA2A (adrenoceptor alpha 2A)
- ADRB3 (adrenoceptor beta 3)
- AGFG2 (ArfGAP with FG repeats 2)
- ALOX5AP (arachidonate 5-lipoxygenase activating protein)
- APBA1 (amyloid beta precursor protein binding family A member 1)
- ARID1A (AT-rich interaction domain 1A)
- ARL2BP (ARF like GTPase 2 binding protein)
- ARPP19 (cAMP regulated phosphoprotein 19)
- ATXN7L1 (ataxin 7 like 1)
- BFAR (bifunctional apoptosis regulator)
- C1orf35 (chromosome 1 open reading frame 35)
- C6orf62 (chromosome 6 open reading frame 62)
- CACYBP (calcyclin binding protein)
- CALML4 (calmodulin like 4)
- CD6 (CD6 molecule)
- CEBPE (CCAAT enhancer binding protein epsilon)
- CGREF1 (cell growth regulator with EF-hand domain 1)
- CPS1-IT1 (CPS1 intronic transcript 1)
- CYB561D2 (cytochrome b561 family member D2)
- DENR (density regulated re-initiation and release factor)
- DRD1 (dopamine receptor D1)
- EDNRB (endothelin receptor type B)
- EIF3A (eukaryotic translation initiation factor 3 subunit A)
- FKBP14 (FKBP prolyl isomerase 14)
- FOS (Fos proto-oncogene, AP-1 transcription factor subunit)
- GH1 (growth hormone 1)
- GHRHR (growth hormone releasing hormone receptor)
- GPATCH8 (G-patch domain containing 8)
- H2AC11 (H2A clustered histone 11)
- H2BC21 (H2B clustered histone 21)
- HSD17B12 (hydroxysteroid 17-beta dehydrogenase 12)
- ID2 (inhibitor of DNA binding 2)
- LILRA6 (leukocyte immunoglobulin like receptor A6)
- LOXL3 (lysyl oxidase like 3)
- NRP2 (neuropilin 2)
- PCDH1 (protocadherin 1)
- PIK3R3 (phosphoinositide-3-kinase regulatory subunit 3)
- PREPL (prolyl endopeptidase like)
- PRL (prolactin)
- RAB11FIP2 (RAB11 family interacting protein 2)
- SEC22B (SEC22 homolog B, vesicle trafficking protein)
- TCF20 (transcription factor 20)
- TIMM9 (translocase of inner mitochondrial membrane 9)
- ZNF821 (zinc finger protein 821)
- ZNF83 (zinc finger protein 83)

Gene list: CPC016 HT29 6H-ici 192,605-10.0
